GSE92457 9 V 8 ETHANOL MOUSE
Mus musculus, Enrichr library RummaGEO DrugPerturbations 2025

Study: GSE92457
Set type: genes differentially expressed after treatment with a drug or compound
Resource: https://rummageo.com/

Up-regulated or higher (5):
Vtn, Abcc9, Atp13a5, Notch3, Rgs4
